# CPC006 HA1E 24H-evodiamine-10.0

Organism: Homo sapiens
Source: Enrichr library LINCS L1000 Chem Pert
Set type: genes differentially expressed after treatment with a drug or compound
Resource: https://clue.io/

Up-regulated or higher (73):
- ADAM12 (ADAM metallopeptidase domain 12)
- ADAMTS7 (ADAM metallopeptidase with thrombospondin type 1 motif 7)
- AHCYL2 (adenosylhomocysteinase like 2)
- AKIRIN2-AS1
- AKT3 (AKT serine/threonine kinase 3)
- ALOX5AP (arachidonate 5-lipoxygenase activating protein)
- ARHGAP19 (Rho GTPase activating protein 19)
- ARHGAP28 (Rho GTPase activating protein 28)
- ASGR2 (asialoglycoprotein receptor 2)
- BAHCC1 (BAH domain and coiled-coil containing 1)
- BCL7C (BAF chromatin remodeling complex subunit BCL7C)
- BHMT2 (betaine--homocysteine S-methyltransferase 2)
- BRCA2 (BRCA2 DNA repair associated)
- C1orf116 (chromosome 1 open reading frame 116)
- CA4 (carbonic anhydrase 4)
- CCND2 (cyclin D2)
- CEP104 (centrosomal protein 104)
- CEP76 (centrosomal protein 76)
- CGREF1 (cell growth regulator with EF-hand domain 1)
- CH25H (cholesterol 25-hydroxylase)
- CPLX2 (complexin 2)
- CPOX (coproporphyrinogen oxidase)
- CTSE (cathepsin E)
- CYP39A1 (cytochrome P450 family 39 subfamily A member 1)
- DENR (density regulated re-initiation and release factor)
- DTNB (dystrobrevin beta)
- EI24 (EI24 autophagy associated transmembrane protein)
- FAM149B1 (family with sequence similarity 149 member B1)
- FN1 (fibronectin 1)
- GABRR2 (gamma-aminobutyric acid type A receptor subunit rho2)
- GAL (galanin and GMAP prepropeptide)
- GFUS (GDP-L-fucose synthase)
- H2BC4 (H2B clustered histone 4)
- HDAC6 (histone deacetylase 6)
- IGHM (immunoglobulin heavy constant mu)
- IMPG1 (interphotoreceptor matrix proteoglycan 1)
- INKA2 (inka box actin regulator 2)
- ITGA10 (integrin subunit alpha 10)
- ITGB1BP1 (integrin subunit beta 1 binding protein 1)
- KAT8 (lysine acetyltransferase 8)
- KIF22 (kinesin family member 22)
- KRT32 (keratin 32)
- LCN2 (lipocalin 2)
- LHX1 (LIM homeobox 1)
- LIMCH1 (LIM and calponin homology domains 1)
- MLEC (malectin)
- NHLRC2 (NHL repeat containing 2)
- NTRK1 (neurotrophic receptor tyrosine kinase 1)
- ODR4 (odr-4 GPCR localization factor homolog)
- OGFOD1 (2-oxoglutarate and iron dependent oxygenase domain containing 1)
- P4HA2 (prolyl 4-hydroxylase subunit alpha 2)
- PCNA (proliferating cell nuclear antigen)
- PCSK2 (proprotein convertase subtilisin/kexin type 2)
- PLPBP (pyridoxal phosphate binding protein)
- PRAF2 (PRA1 domain family member 2)
- PRPF18 (pre-mRNA processing factor 18)
- PSG3 (pregnancy specific beta-1-glycoprotein 3)
- PTK2B (protein tyrosine kinase 2 beta)
- RAB3GAP1 (RAB3 GTPase activating protein catalytic subunit 1)
- RAD50 (RAD50 double strand break repair protein)
- RFX1 (regulatory factor X1)
- RRN3P1 (RRN3 pseudogene 1)
- SMPD1 (sphingomyelin phosphodiesterase 1)
- SNX11 (sorting nexin 11)
- SYNRG (synergin gamma)
- SZRD1 (SUZ RNA binding domain containing 1)
- TAF1A (TATA-box binding protein associated factor, RNA polymerase I subunit A)
- TBC1D1 (TBC1 domain family member 1)
- TJAP1 (tight junction associated protein 1)
- ULK2 (unc-51 like autophagy activating kinase 2)
- WASHC3 (WASH complex subunit 3)
- ZSCAN12 (zinc finger and SCAN domain containing 12)
- ZYX (zyxin)

Down-regulated or lower (100):
- CDC14A (cell division cycle 14A)
- C11orf71 (chromosome 11 open reading frame 71)
- KRT12 (keratin 12)
- NENF (neudesin neurotrophic factor)
- IGFBP2 (insulin like growth factor binding protein 2)
- ARHGAP28 (Rho GTPase activating protein 28)
- AGXT (alanine--glyoxylate aminotransferase)
- TM9SF3 (transmembrane 9 superfamily member 3)
- JUN (Jun proto-oncogene, AP-1 transcription factor subunit)
- REX1BD (required for excision 1-B domain containing)
- SSBP2 (single stranded DNA binding protein 2)
- AKT1 (AKT serine/threonine kinase 1)
- COPZ2 (coat protein complex I subunit zeta 2)
- GH1 (growth hormone 1)
- CPS1 (carbamoyl-phosphate synthase 1)
- ST3GAL5 (ST3 beta-galactoside alpha-2,3-sialyltransferase 5)
- BTD (biotinidase)
- PLEKHJ1 (pleckstrin homology domain containing J1)
- WASF3 (WASP family member 3)
- DHRS2 (dehydrogenase/reductase 2)
- ASMT (acetylserotonin O-methyltransferase)
- GAPDH (glyceraldehyde-3-phosphate dehydrogenase)
- EGOT (eosinophil granule ontogeny transcript)
- NIBAN1 (niban apoptosis regulator 1)
- ARPC4 (actin related protein 2/3 complex subunit 4)
- HEBP2 (heme binding protein 2)
- LYRM1 (LYR motif containing 1)
- CPS1-IT1 (CPS1 intronic transcript 1)
- ATP8A1 (ATPase phospholipid transporting 8A1)
- BBIP1 (BBSome interacting protein 1)
- H4C4 (H4 clustered histone 4)
- HADHB (hydroxyacyl-CoA dehydrogenase trifunctional multienzyme complex subunit beta)
- PTGDR (prostaglandin D2 receptor)
- GMNN (geminin DNA replication inhibitor)
- CUL5 (cullin 5)
- EIF2S2 (eukaryotic translation initiation factor 2 subunit beta)
- TIMELESS (timeless circadian regulator)
- CHD7 (chromodomain helicase DNA binding protein 7)
- EGFR (epidermal growth factor receptor)
- FEV (FEV transcription factor, ETS family member)
- CD6 (CD6 molecule)
- ADCY2 (adenylate cyclase 2)
- SUGCT (succinyl-CoA:glutarate-CoA transferase)
- CPNE3 (copine 3)
- ARID5B (AT-rich interaction domain 5B)
- CYP1A1 (cytochrome P450 family 1 subfamily A member 1)
- GADD45B (growth arrest and DNA damage inducible beta)
- PDIA6 (protein disulfide isomerase family A member 6)
- GLP2R (glucagon like peptide 2 receptor)
- EXOC7 (exocyst complex component 7)
- MCUR1 (mitochondrial calcium uniporter regulator 1)
- NOTCH1 (notch receptor 1)
- CDKN2D (cyclin dependent kinase inhibitor 2D)
- DCK (deoxycytidine kinase)
- MFNG (MFNG O-fucosylpeptide 3-beta-N-acetylglucosaminyltransferase)
- NAXD (NAD(P)HX dehydratase)
- MYL9 (myosin light chain 9)
- DBH (dopamine beta-hydroxylase)
- PPIA (peptidylprolyl isomerase A)
- CCL18 (C-C motif chemokine ligand 18)
- CHRNB1 (cholinergic receptor nicotinic beta 1 subunit)
- BUB1 (BUB1 mitotic checkpoint serine/threonine kinase)
- DUSP4 (dual specificity phosphatase 4)
- ARL4C (ARF like GTPase 4C)
- GULP1 (GULP PTB domain containing engulfment adaptor 1)
- DCP1A (decapping mRNA 1A)
- CALCB (calcitonin related polypeptide beta)
- CTDSP1 (CTD small phosphatase 1)
- STIMATE (STIM activating enhancer)
- DNAJC6 (DnaJ heat shock protein family (Hsp40) member C6)
- CDK2 (cyclin dependent kinase 2)
- CD7 (CD7 molecule)
- BABAM2 (BRISC and BRCA1 A complex member 2)
- FSTL3 (follistatin like 3)
- EEF1D (eukaryotic translation elongation factor 1 delta)
- CDT1 (chromatin licensing and DNA replication factor 1)
- DYNLL1 (dynein light chain LC8-type 1)
- CCDC33 (coiled-coil domain containing 33)
- CFHR2 (complement factor H related 2)
- CDKL1 (cyclin dependent kinase like 1)
- YJU2 (YJU2 splicing factor homolog)
- CA12 (carbonic anhydrase 12)
- ABCB6 (ATP binding cassette subfamily B member 6 (LAN blood group))
- IGFBP1 (insulin like growth factor binding protein 1)
- ETHE1 (ETHE1 persulfide dioxygenase)
- CCDC59 (coiled-coil domain containing 59)
- MAST2 (microtubule associated serine/threonine kinase 2)
- LSR (lipolysis stimulated lipoprotein receptor)
- C14orf93 (chromosome 14 open reading frame 93)
- TCERG1 (transcription elongation regulator 1)
- ELAVL4 (ELAV like RNA binding protein 4)
- GNB5 (G protein subunit beta 5)
- ETV6 (ETS variant transcription factor 6)
- FNDC4 (fibronectin type III domain containing 4)
- CSGALNACT2 (chondroitin sulfate N-acetylgalactosaminyltransferase 2)
- CCDC91 (coiled-coil domain containing 91)
- DHRS12 (dehydrogenase/reductase 12)
- NKAPD1 (NKAP domain containing 1)
- ATF4 (activating transcription factor 4)
- CYP2A7 (cytochrome P450 family 2 subfamily A member 7)
